Organism: Homo sapiens
Source: Enrichr library Gene Perturbations from GEO
Set type: genes differentially expressed after knockdown, knockout, mutation or overexpression of the named gene
Resource: http://www.ncbi.nlm.nih.gov/geo/

Up-regulated or higher (330):
ACKR4 ACSS2 ADA2 ADGRG1 AEBP1 AFTPH AGR2 AK5 ALCAM ALDH8A1 ALOX5 ANTKMT ANXA1 ANXA2 AOC3 APOBEC3B ARIH2OS ARRDC3 ATP2B1-AS1 BABAM2-AS1 BCL2A1 BCL6 CAP2 CAPG CAPSL
CARD9 CCDC81 CCL3 CCL4 CCL5 CCM2L CCR10 CD180 CD302 CD69 CD70 CD72 CDC42EP3 CDH12 CFAP299 CHAC1 CHMP3 CHRNB1 CLEC2D CMAHP CMPK2 CORO1A CR1L CREB5 CREG1
CRIP1 CSAG3 CXCL8 CXorf65 CYP46A1 CYRIA CYTIP DCPS DDAH2 DDIT3 DDIT4 DHX58 DIRC3 DKK1 EDN1 EGR1 EHD1 EIF2S1 EMP3 EOMES ERV3-2 EXOC3-AS1 FAM228A FCGR1BP FCGR1CP
FES FOS FOSL2 FOXO6 FTH1 FTH1P5 GABRB1 GAS7 GATA3 GBGT1 GBP3 GCH1 GCM1 GCNA GNAZ GOLIM4 GPR18 GPR65 GSG1L GSTZ1 GUCY1A1 H2BC21 H2BC8 HCK HEATR5A
HEY2 HLA-DQA1 HMGCS1 HMHB1 HSD17B7P2 HSH2D HVCN1 ID2B IFI30 IFI44L IFIT1 IFIT2 IFIT3 IFIT5 IGKV1OR2-108 IKZF2 IL21R INHBE INPP1 IPO7 IQSEC1 IRAG2 IRF9 IRS1 ISG15
ISG20 ITGA6 ITGB2 JAZF1 JCHAIN JMJD1C-AS1 JUN JUNB KCNE5 KCNJ16 KCNJ2 KCNJ2-AS1 KCNK6 KCNMB3 KLRK1 KMO KRT9 LAMP2 LAMP3 LCK LGALS1 LGALS9 LINC00319 LINC00537 LINC01560
LINC01590 LIPC LOC100288152 LOC100505501 LOC100505728 LOC100506022 LOC100507054 LOC100507100 LOC100507315 LOC100507507 LOC100509694 LOC100510093 LOC157503 LOC284242 LOC286191 LOC441179 LOC730631 LPAR5 LPXN LRP10 LY86 LYZ LZIC MACROD2 MAN1A1
MAP7D2 MBD5 MELTF METRNL MFSD6 MGAM MIR22HG MIR646HG MKNK2 MOXD1 MRPL10 MRPS10 MS4A7 MUC19 MVP MYD88 MYO1G NAGK NCF1 NCF1C NECAP1 NEGR1 NFKBIZ NKAIN3 NKG7
NLRC3 NOG NOL4 NR3C2 NR4A2 NRG3 NT5E OASL OCEL1 OPA3 ORAI3 OSR2 OTP PALD1 PCGF6 PCK1 PCK2 PDGFRB PDZRN4 PHACTR1 PID1 PIERCE2 PIGF PIM2 PINLYP
PLAGL1 PLD1 PLEK PLP2 PLS3 PMAIP1 POLD4 PPP1R15A PPP1R21 PPP5D1P PRPS1 PTGER4 PTGS1 PTPRCAP PYHIN1 RBKS RBM24 RCAN2 RCAN3 RGL4 RGS18 RHEBL1 RIGI RIMBP3C RIMS3
RIPOR2 ROBO1 RPS6KC1 RRAGB RSAD2 RTP4 SAG SAMHD1 SAT1 SCAMP1-AS1 SENP8 SERAC1 SERPINI1 SH2D2A SIPA1 SLC16A6 SLC43A2 SLC6A13 SLC7A3 SLC7A7 SLIT2 SMIM24 SPAG1 SPAG4 SPIB
SRBD1 SSUH2 STAP1 STARD3NL STARD4 STK38L SUCNR1 SUPT3H SWSAP1 SYTL1 TAFA1 TASL TBC1D10C TCL1A TCL1B TENM2 TENT5C TGFBR2 THBS3 TIGD1 TIMP1 TLR10 TMC8 TMEM120A TMEM135
TMEM179B TMEM38A TNFSF13B TOB1 TOB1-AS1 TOX TP53INP2 TPRG1 TRABD2A TRAC TRAJ17 TRIB3 TRIM72 TXK TXLNB TXNDC12 USP30-AS1 VAT1L VIM VNN2 WARS1 WIPI1 XKR4 YRDC ZBTB9
ZDHHC23 ZKSCAN4 ZNF165 ZNF473CR ZNFX1

Down-regulated or lower (270):
AASS, AATF, ACCS, ACKR3, ADAM9, ADIPOR2, ADRB2, AFAP1L2, AGAP1, ALG10B, AMBN, AMDHD1, ANGPTL2, ARHGAP32, ARL5A, ARPP19, ASCC2, B4GALT6, BCAR3, BMP2, BMPR2, BTBD1, C17orf58, CALN1, CAPZA2,
CARNMT1, CAV1, CBFA2T3, CCDC121, CCNJL, CDC42EP5, CDC7, CEACAM1, CFAP119, CHCHD10, CHMP2A, CHST15, CNPY1, COP1, COX7A2L, CPOX, CRIM1, CTHRC1, CTSB, CYB5R2, DDHD2, DHRS3, DIPK1C, DKFZp451B082, DLEU2,
DOC2A, DPF3, DRAM1, DSG2, EBF4, EDEM3, ELAVL1, EMB, ENPEP, ERFE, ERG, ERO1B, FBXW7, FCGRT, FGFBP2, FHL1, FLJ20518, FLJ44896, FLT3, FNBP1L, FSCN1, FSD1L, GAB2, GABRA4, GCLM,
GNG11, GPR137B, GRSF1, GXYLT1, H1-0, H2BC9, HACE1, HLA-DPB1, HLA-DRB1, HLA-DRB3, HMG20A, HMX2, HOXA5, IER3, IGDCC4, IL1RAP, IL7R, INSC, IRS2, IRX3, ITM2A, KASH5, KBTBD7, KBTBD8, KCNA2,
KCNJ5-AS1, KCNN1, KDELR2, KDM7A, KHDRBS3, KIAA1958, KIF26A, KLF15, KLHDC9, LAIR2, LARP7, LASP1, LGALS8, LGALSL, LINC00158, LINC01963, LMNB1, LMO2, LOC100287628, LOC100505797, LOC100505801, LOC100506128, LOC100506676, LOC100507277, LOC100507336,
LOC100508226, LOC100510495, LOC100996286, LOC101927027, LOC150051, LOC155060, LOC284865, LOC285178, LOC285628, LOC648987, LOC728175, LOC729088, LOC729680, LRP8, LRRC17, LST1, LTB, MAMLD1, MAP3K20, MAPK9, MEX3B, MMD, MMP7, MN1, MRC1,
MT4, MTFMT, MTR, NCR3LG1, NEDD4, NEK7, NETO1, NFIL3, NKX2-3, NPTN, NR1D2, NRAS, NRBP2, NRIP1, OAT, OIP5-AS1, OLIG1, PALLD, PCAT18, PCDH12, PCDHB14, PDE6D, PDIA4, PELI2, PFKFB3,
PFN2, PIK3C3, PIM1, PKIB, PLAG1, PLPP5, POC1B, POU3F2, PPFIA4, PPP2R5E, PPP3CA, PRAC1, PRDM7, PREX1, PRKAR2B, PRKCH, PRKX, PRKY, PROM1, PROS1, PTTG1IP, PURPL, QSER1, RAB1A, RAB9B,
RANBP2, RASA4, RASD1, RASSF10, RASSF5, RERGL, RIPOR1, RNF182, RSBN1, SATB1, SCHIP1, SDC2, SDHAF3, SEC23A, SELENOM, SELP, SENP1, SENP5, SH3GLB2, SHANK3, SHROOM3, SIGLEC15, SINHCAF, SLC25A12, SLC51A,
SLITRK5, SMCO4, SMIM17, SMYD3, SNAP23, SOAT1, SOCS2-AS1, SPHAR, SREK1IP1, SRRM1, STK32B, STX17, SUPT4H1, SYCE1L, TAFA5, TAGLN3, TBC1D9, TCEAL8, TCFL5, TCIM, TDP1, TM7SF3, TMA16, TMEM150C, TMEM185B,
TMEM52, TMX2, TNFAIP6, TRPV1, TTC33, UNG, UPRT, USP3, VEZT, WDFY3-AS2, YWHAZ, ZBED5-AS1, ZBTB8A, ZFP69, ZMYM4, ZNF100, ZNF423, ZNF43, ZNF678, ZZZ3

Gene set: CBFA2T3 KD human GSE20115 sample 485
Study: GSE20115
